Set: Gene Profile Metastasis-Associated Neutrophils GSE55633 1
Species: Mus musculus
Database: Enrichr library RNAseq Automatic GEO Signatures Mouse
Study: GSE55633
Set type: genes differentially expressed between conditions of a GEO RNA-seq study

Up-regulated or higher (250):
Blcap, Gnb5, Ankrd37, Eid1, Ebi3, Cep19, Pgm1, Eif4e3, Atp6v0a1, Ap3s1, Nfkbib, Klhdc4, Paqr8, Stambpl1, Fpr2, Ndufv3, Eno1, Nlrx1, RP24-323I19.1, Mcat, Mettl9, Nsmce1, Gm5530, Ly6g, Gm7336,
Adam15, Dstn, Adpgk, Higd2a, Gm13394, Sqor, Strip1, Tarm1, Gpr27, Fabp5, Pgk1, Ctns, Foxl3, Mapk13, Anxa1, Asns, Flot2, Ap2s1, Pglyrp1, Znhit1, Qsox1, Rab20, Stxbp2, Tkt, Alox5ap,
Cxcr1, Mapkapk3, BC100530, Stfa2, Cd52, RP23-41B18.5, Prss16, Adrm1b, Tradd, Etfrf1, P2ry1, Nudt22, S100a8, Tgm1, Grn, Gm12286, Tes, Pam, Prdx5, Lgals9, Coxfa4l3, Shpk, Eci2, Dock9, Plscr1,
Ggt1, Abhd5, Fam162a, P4ha1, Ndufa8, Ints12, Stn1, Gapdh, Gpx1, Phf23, Tax1bp3, Scamp1, Txndc12, Gucd1, Tmpo, Anxa3, Stx18, Ifitm6, Zc3h12d, Tceal9, Oaz2, Ddi2, Eno1b, Atp5pb, Tpi1,
Mta3, C1rl, G6pdx, Rab24, Reck, Sem1, Stap2, Ctnnbip1, Chil5, Atxn10, Chmp2b, Ube2l6, Gyg1, R3hdm4, Ceacam10, S100a6, Rab37, Leo1, Thap11, Zfand2b, Arpc3, Fundc1, Kcnn3, Mterf4, Cstdc4,
Arpc4, Pgam1, Slc9a6, Egln3, Apoc2, P2ry6, Lgals3, Ankrd22, Ly6g5b, Snx1, Ivd, Dach1, Trak2, Spef1, Pex16, Gpr84, Pknox2, Csta2, Mcam, Ifitm3, Ppp1r11, Heatr6, Fam89b, Cib2, Snapc5,
Slc25a24, Ltb4r1, Ntpcr, Ubxn11, Lamtor1, Mat2b, Mbd2, Hcfc1r1, Stfa3, Gm8974, S100a9, Wipi1, Smpd5, BC117090, Prkra, Ruvbl2, Prok2, Lcn2, Zdhhc3, Tmem42, Rdh10, Cr1l, Ly6c2, Pdk3, Psma6,
Nfil3, Gpaa1, Malsu1, Pfn1, Zfp414, Exosc4, Ldha, Alas1, Ccnd3, Pgm2, Ubtd1, Wfdc21, Chi3l1, Prpf18, 1700020L24Rik, Rab28, Crybg3, Atp6v1g1, Kri1, Scand1, Pet100, Stfa2l1, Sri, Bbln, Cd177,
Ndufb7, Cdc25b, Zfp385a, Lxn, Gm6166, Rgsl1, Slc7a5, Asprv1, Rhov, Dhrs1, Slc31a2, Ly6a2, Gpld1, Wfdc17, Rhou, Eif4ebp1, Asnsd1, BC021614, Retnlg, Gm5855, Acvrl1, Prelid1, Smpdl3a, Bysl, Upp1,
Gm10705, Kit, Med31, Mpnd, Plaur, Tspo, Banp, Pdcl3, Cenpb, Acvr1b, Lrrc75b, Pigc, Adora3, Snai1, Adra2a, Clic1, Exosc7, Apmap, Ifitm2, Fignl2, Mcemp1, Aldoa, Auh, Dbnl, Ndfip1

Down-regulated or lower (250):
Zfp773, Mcph1, Gm12250, Lyl1, Tiam1, Alox12, Osbpl3, Slc25a33, Ifit2, Parvb, AIM1, Mmd, Plaat3, Gm17334, H1f2, Chd9, Nlrc5, Ptpn22, Pf4, Fgf10, Plgrkt, Cbx7, H2ac6, GM42688, Itgb7,
Gpsm1, Tap1, Cep43, Abhd15, H2-T11-ps, Aicda, Ro60, Gss, Vwf, Slc43a2, Dynll2, Pkd1, Tubb1, Trpc1, Stard9, Tgif1, Srxn1, Irf1, Arhgap10, Hspa4l, Ptpn11, Tmem245, Pde5a, Nat8l, Strbp,
Irgm2, Cebpa, Stat4, Ltbp1, Haus8, Thbs1, Atp2a3, Tpcn1, Cd274, H2-T5, Fcrl2, H2-T7, Ppp1r9a, Bicd2, Agpat5, Zbtb10, H2-Q5, Gbp5, Tm7sf3, Hs1bp3, Acot7, Hic1, Slc35e3, Tal1, Icam1,
Irgm1, Tmem132b, Tns3, Nt5dc2, Dapk1, Hdac10, Gp1ba, Atf3, Isyna1, Fgl2, Dgkd, Dgkz, H2-T10, Zmym6, Scml4, Hvcn1, Asb1, Flnb, Sytl3, Itga8, Pde3b, Grk5, Gm15877, H2-T22, Mapkbp1,
Calr4, Tnik, Cpsf1, Myo10, Stab1, Cxcr3, Tnk2, Wdr13, Ifit3, Tmem229b, Atp13a3, Igf2bp2, Cxcl11, Itgax, Cxcl10, Fut4, Nipal3, H2-Q10, Gpr171, M1ap, Chek2, Itgad, Myo6, Stat1, Cd93,
Ormdl3, Bltp2, Mbnl1, H4c18, Zfp398, Gm9821, Hs3st6, Tgtp2, AC109138.1, Patj, Clu, Dnajb2, Cuedc1, Carinh, Or2v1, Tmem140, Otud7b, Tgtp1, Ttc3, Zfp69, Gabarapl1, Fhl1, Gbp4, Creg1, Sh3bgrl2,
Itga6, H2-Q4, H2-T13, Eif5a2, Pttg1ip, Ctla2a, Trim59, Gbp2b, H2-K2, Cnst, Gbp9, Dglucy, Cybrd1, Itgb3, Trim7, Slc44a1, Nfix, Mkrn1, Tuba8, Wnk4, Tspan2, Ppp1r13b, Odc1, Ctc1, Thbd,
Dpp10, Slc6a12, Mylk, Sptb, Itgb5, N4bp3, Itga2b, Shank3, Gpr18, H2-Q6, Gbp6, Clca3a1, Foxq1, Jade2, Carns1, Pde7a, Mvb12b, Marco, Abcg3, Ergic1, Neurl1b, Prkab2, Nomo1, Akt3, Adcy9,
H2-T24, Gbp11, Mpeg1, Lpcat1, Ifi47, Tsc22d1, Fosb, Tapbpl, Ninj1, Otud1, Bach2, St3gal3, Ero1b, Myl9, Asap2, Ppbp, Tgm2, Hlcs, Slc9a9, Maml3, H2-Q1, Igtp, A530084C06RIK, Gas2l1, Gng11,
Clic4, H2-Q7, H2-K1, Nrgn, Slc37a2, Gad1, Irf5, Cd69, Ttf2, Xkr5, Ndrg1, 9430015G10Rik, Mprip, H2-M3, Arhgap6, Slain1, Htra2, Slc4a7, Gvin2, Fos, Akap5, Rps6ka5, Slc16a7, Cerk, Ctla2b
